Organism: Rattus norvegicus
Source: Enrichr library DrugMatrix
Set type: genes differentially expressed in rat or human cells and tissues after a compound
Resource: https://ntp.niehs.nih.gov/drugmatrix/

Up-regulated or higher (313):
Abcc1, Abi1, Acp5, Acta2, Adgre5, Adora3, Ahdc1, Aif1, Ak3, Akap17a, Akap8l, Aldh3a2, Alox15, Amy2-ps2, Apoe, Arap1, Arfgef1, Arhgap45, Arhgdib, Arpc1b, Atp2b1, Atp5f1a, Atp5f1c, Atp5f1d, Atp5mc1,
Atp5pb, Bach1, Bcap31, Bcas2, Bin1, Brd2, Btf3, C1qa, C1qb, C1qc, Calm2, Cavin1, Cblb, Ccl5, Ccnt2, Cd37, Cd40, Cd48, Cd53, Cd63, Cd74, Cdc25b, Cdc42, Cdr2, Cela1,
Cfl1, Cldnd1, Clic2, Clic5, Clps, Clta, Clu, Cnn2, Cnpy3, Comt, Coro1b, Coro7, Cotl1, Cox14, Cox7a2l, Cox7b, Cpa1, Cpb1, Creg1, Creld2, Csrp1, Ctss, Ctsz, Cxcl10, Cxcl12,
Cxxc5, Dazap1, Ddx39a, Ddx6, Degs1, Desi2, Dhrs1, Dnase1l3, Dock8, Dstn, Dynll1, Eef1b2, Eef1g, Eef2, Eif3g, ELA2, Entrep3, Ets1, Eva1b, Ewsr1, Fabp4, Fam120a, Fcgr3a, Fcmr, Fcna,
Fermt3, Fgl2, Fmnl1, Fth1, Gabarap, Gbp2, Gda, Gga3, Git2, Gja1, Gngt2, Gpnmb, Gpsm3, Gsta3, H2az2, Hadh, Hck, Hdac7, Herpud1, Hip1, Hmbs, Hmgb1, Hmox1, Hnrnpa1, Hnrnpf,
Hsbp1, Hspa5, Hspa8, Iah1, Id2, Id3, Il2rg, Ilk, Irf1, Irf5, Itgb2, Khk, Kmt2e, Lamp1, Lamtor2, Lck, Lcp1, Ldha, Limd2, LOC100910973, LOC120101643, LOC366772, LOC498277, LOC641523, Lrg1,
Lsp1, Ly86, Lyz2, Maf, Manf, Mapre1, Mau2, Mfge8, Mgp, Mmp2, Mob1a, Mpnd, Mrps23, Msl2, Mxd4, Mycbp2, Myh9, Myo1g, Myo9b, Nap1l1, Ndufs7, Nisch, Nlgn2, Nop10, Nop53,
Npm1, Npy, Nr1h3, Nubp1, Ostf1, Oxa1l, P4hb, Pabir1, Pdcd6, Pdia3, Pdia4, Pdpk1, Pgk1, Pgls, Pias1, Pip4k2a, Pkn1, Pla2g1b, Plac8, Plec, Plpp3, Ppdpf, Ppp1ca, Ppp1cc, Ppp1r18,
Ppp2cb, Prdx1, Prex1, Prg2, Prph, Psenen, Psma2, Psmb4, Psmb9, Pth2r, Ptp4a3, Ptpn11, Ptpn18, Ptprc, Pts, Pycard, Qki, Rab11b, Rab24, Rab5if, Rab8b, Ran, Rarres2, Rasa3, Rasgrp2,
Rassf5, Rbbp7, Rbm39, Rnaset2, Rpl10, Rpl10a, Rpl13a, Rpl29, Rpl32, Rpl35a, Rps10, Rps11, Rps15, Rps17, Rps5, Rps7-ps20, Rps8, Rpsa, Rrbp1, RT1-Da, RT1-DMa, RT1-DMb, Runx1, S100a4, S100a9,
Sdcbp, Sdf2l1, Secisbp2l, Selenop, Septin1, Septin9, Serp1, Sertad2, Sh3bgrl3, Shisa5, Slc25a3, Slc45a3, Slc48a1, Smap2, Snw1, Son, Srgn, Srsf11, Srsf5, Stk10, Strn4, Sycn, Sypl1, Syvn1, Tacc3,
Tagln, Tagln2, Taldo1, Tbca, Tcf7, Thada, Tln1, Tmbim6, Tmed10, Tob2, Tpm4, Trim5, Tsc22d1, Tsc22d4, Ttyh3, Txnip, Ube2g1, Uhrf2, Unc93b1, Uqcrh, Usf2, Vcam1, Vsir, Wbp1l, Wipf1,
Xab2, Ybx1, Ybx3, Ypel3, Ywhah, Zbtb7a, Zc3h15-ps3, Zcchc7, Zfp36l1, Zfp638, Zfx, Zmynd8, Znrf1

Down-regulated or lower (287):
Abcb6, Abhd8, Abi3bp, Acaa2, Acsl4, Actl6a, Akap4, Alad, Alas2, Alpk3, Anapc2, Ankmy2, Ankrd13c, Anp32e, Ap2m1, Arhgap11a, Asic3, Asxl1, Atad2, Atp6ap2, Atp6v1a, Aurkb, Baat, Banf1, Baz1b,
Bpgm, Bpnt1, Bri3, C1qbp, C9h2orf69, Ca2, Capn15, Carhsp1, Cbx5, Ccna2, Cd1d1, Cdc45, Cdc50a, Cdca8, Cdk1, Cdk11bl1, Cdkn2c, Cenpt, Cep85, Chd4, Cisd1, Ckap5, Clk4, Cndp1, Cnot10,
Cops4, Cpeb4, Cstb, Ctbp1, Cul3, Cyb5a, Dapk1, Ddx24, Ddx42, Dennd5a, Dlgap5, Dnajc9, Dusp2, Dync1i2, Eif2s1, Eif3h, Eif4g2, Eif5, Eln, Emb, Faap24, Fam174a, Fam98a, Fancd2, Fbh1,
Fbxo7, Fcf1, Fcgrt, Fech, Fem1b, Fen1, Flna, Fn3k, G3bp2, Gadd45a, Gata1, Ghdc, Gins1, Gldc, Glul, Gnb1, Gpcpd1, Gpha2, Gsr, Gsta2, Gstt3, Guk1, Gypc, Haus4, Hbs1l,
Hdac1, Hemgn, HIAT1, Hipk1, HIST1H4B, Hk1, Hmga2, Hmgb2, Hmgn1, Hnrnpk, Hnrnpm, Hprt1, Hrg, Hspe1, Ibsp, Immt, Imp3, Incenp, Inhbe, Irf9, Itpa, Ivns1abp, Jagn1, Jchain, Katnbl1,
Kcna2, Kcnn4, Kel, Kgd4, Kif15, Kifc1, Kntc1, Lage3, Laptm4b, Larp4b, Leng9, Lig1, LOC100912041, LOC120102456, LOC685548, Lrba, Marchf6, Mat2b, Mcm4, Mgat3, Minpp1, Mki67, Mknk1, Mmp14, Mob2,
Mpst, Mrpl28, Mrps12, Mrps5, Mrps7, Mta2, Mthfd1l, Mthfd2, Mtus1, Mybl2, Ncapd2, Ndufa5, Ndufb11, Ndufb8, Nedd4, Nedd8, Nfe2l2, Nipsnap3a, Nptxr, Nsun2, Nup210, Nxt1, Odc1, Osbpl9, Otud4,
Papola, Papss1, Pcf11, Pcna, Pecr, Pgap6, Phb2, Pilrb2l2, Pip5k1b, Pip5k1c, Pkd2, Pklr, Pld2, Pola2, Polr2i, Popdc2, Ppa1, Ppp1r9b, Ppp2r5c, Ppp4r3a, Prc1, Prdx2, Prkar2a, Prps1, Prpsap2,
Psma5, Psmc2, Psmd11, Psmd2, Psme1, Psme4, Ptcd3, Ptpa, Ptpn6, Ptpn7, Racgap1, Rai14, Rec114, Reck, RGD1563521, RGD1564906, Rhoc, Rmnd5a, Rnps1, Rpl23, Rpl6, Rps20, Rps6, Rrm1, Rrp7a,
Samd9, Sar1b, Sars1, Scn4a, Septin5, Serbp1, Serpini2, Sert1, Setd1a, Sf3b2, Shmt2, Slc20a2, Slc7a1, Slc7a12, Slpi, Smad5, Smc3, Smox, Snrnp27, Snx5, Sparc, Spon2, Stmn1, Stmp1, Stradb,
Stx1b, Tacr1, Tcp1, Tfrc, Tgfbr1, Tmcc2, Tmed7, Tmed9, Tmem14c, Tmem256, Tmpo, Tnf, Top1, Tprg1l, Tpt1, Trappc10, Trnt1, Tuba1b, Tubb4b, Txn1, Tyrobp, Uba2, Ube2r2, Ubl3, Ubqln4,
Ucp2, Urod, Usp18, Usp2, Usp5, Vdr, Vps51, Wbp2, Xpo7, Ypel4, Zfand6, Zmat2

Gene list: Ifosfamide-17 mg/kg in Saline-Rat-Spleen-0.25d
